S100A14
Homo sapiens, Harmonizome dataset CM4AI KOLF21J CRISPRi Gene Perturbation Atlas

S100 calcium binding protein A14. This gene encodes a member of the S100 protein family which contains an EF-hand motif and binds calcium. The gene is located in a cluster of S100 genes on chromosome 1. Levels of the encoded protein have been found to be lower in cancerous tissue and associated with metastasis suggesting a tumor suppressor function (PMID: 19956863, 19351828). [provided by RefSeq, Dec 2011] (NCBI Entrez Gene Database, 57402)

Set type: gene perturbation
Association: gene-gene perturbation associations by differential expression of gene A following perturbation of gene B
Measurement: gene expression by RNA-seq

Increased expression (245):
PTMA, DSG1, SIGLECL1, IL22RA1, PPBP, TMEM176A, MGAM2, RASSF10, GJB1, LRRC56, CACNA1I, NPSR1, GIP, MS4A4E, RNF214, NXPE1, PCDHA2, RLBP1, ATP13A4, FAM3D, ZNF98, PIGZ, AGTR1, MYO7B, NECAB2,
CEP295NL, LILRB5, GMNC, NPIPA7, GNRH1, LRRC61, B3GNT8, PTGS1, ATG4A, FAM181B, NMUR2, PRDM1, GPAT2, TRIM42, CPB1, XCL1, SLC30A4, SLC23A3, PECAM1, TRIM77, SNPH, TNS4, SPNS2, PARP10, OR51L1,
ISCU, FXYD2, CIROZ, ETFBKMT, DNAAF8, TMEM271, LBHD2, SPATS1, OTOA, MCHR1, CLDN16, ALX4, ALX1, PNLIPRP2, JAML, CABCOCO1, SPEGNB, MAP3K4-AS1, AGA-DT, CIMAP1D, CD8B2, AKAIN1, LY6L, CLEC20A, GARIN6,
CCNP, ALKAL1, ADGRG7, BNC1, IL16, LRRC71, CDSN, PRR4, PIWIL1, COXFA4L3, RUNX3, MYH15, CXCL14, MEOX2, IL31RA, HNF1B, MS4A5, SPEM1, RHCE, OTOR, C9orf43, PKD2L1, PDF, ACSL5, TSPAN1,
CFC1, NGEF, REP15, AGT, PRSS51, AMIGO1, EHF, UBQLN3, BTNL2, CXCR5, ANKRD60, NOX1, OAZ3, F2RL2, FAM177B, NPFFR1, EXTL1, DYDC2, FIGLA, ZMYND15, COL11A2, MORC2, ALAS2, SPTBN5, PDCL2,
IL17REL, GFI1B, RSAD1, EDN3, PSKH2, ALDH3B2, NUPR1, LOXHD1, GSC2, LGALS14, EFCAB12, RIN1, SERPINB2, C1orf185, TMEM255A, SLC36A2, GOLGA8K, CCDC178, ZFHX3, CD28, P2RX2, P2RX1, RELN, CFAP47, C8G,
ACSBG2, B4GALNT2, CRHBP, CTSW, CLEC4A, IFI35, GALNTL5, GRAPL, SOX30, AOC3, SCN3A, NEUROD2, AMER2, CHRDL2, MST1, PPEF2, PXT1, OR56B1, TSKS, PADI4, MLC1, GCM1, MYOZ1, CLCNKB, NUTM2A,
DCST1, ABHD1, FAM25G, KRTAP13-4, NRG4, CD226, IHH, TMIGD3, TMEM106B, RAB3IL1, ABCF3, DNAH1, CCDC62, PNMA8C, FSD2, NOL7, PLRG1, CD151, CYB5B, AGBL1, ERCC2, ARID1B, PPP1R36, BRINP3, LONRF2,
KCNK17, GUCY1A2, NCLN, GBA3, RBSN, FNDC11, SERINC2, HYAL2, PASK, SPMIP3, MCTP1, CDK5RAP1, TUT7, SMAD4, CKAP4, REL, FRY, MPDU1, LZTS1, COL28A1, SPARCL1, MDGA2, ZNF142, TDRKH, ATP6V0C,
AARS1, NDUFC2, CCDC15, SLC35A5, ADGRF3, SCN5A, WRAP53, TRIT1, NFIL3, RINT1, POLR2G, IMPA2, GNG4, EVC, AHSA1, IGBP1, RPL37A, SH2D2A, KPNA4, ARRDC2

Decreased expression (119):
CCDC33, IMPA1, MMP19, NUAK2, SLC5A8, SIX1, RASEF, PSORS1C1, SCRG1, PRB2, EXOC1L, TSGA10IP, CD48, CCDC152, PTAFR, KIF19, ATOH7, MPL, TTLL9, SERF1B, CA1, ANKRD42, MYCT1, DGKA, RNASE1,
TNFSF13, NOXRED1, GRM2, KATNAL2, SYPL2, CD79B, SLC22A6, EPHA5, SMTNL2, DMRT1, PAPOLB, HSD11B1, PLCZ1, ADD2, CFAP100, CFAP90, ADAP1, CLUL1, ERVV-2, C20orf204, SPEF2, ASIC1, MAML2, POLR2M, HPD,
MC1R, SLC47A2, HIF1AN, HUS1B, GABRR3, GDF6, TEX12, WNT9B, ADAM7, THUMPD2, RBAK, SYCP3, SRSF7, CHRM2, STAR, APOE, FAM89A, EEF1AKMT3, SLC25A5, XKR5, FGFR3, CTSD, GABRG3, CD24, CCNC,
GPR155, FOXO4, PFDN6, SLC6A11, USF3, KLHL14, ATAD3C, KDF1, HLA-DQB1, SLC25A30, C17orf78, NPY5R, METTL24, DOC2A, SHANK2, CITED2, TMEM39A, ETFRF1, MED12, TSHR, CCDC68, KRT7, CAPN2, CDS2, RCAN1,
RCE1, PPP4R2, RSF1, LYPD1, HTR1D, SLC7A10, CLN5, ZNF277, KIT, SLC26A8, RNF125, ARHGEF2, API5, PPP1CA, DPY30, CNPPD1, ARFGAP2, FAAH2, MYBPC2
